Gene set: Compromised Advanced Diabetic Neuropathy GSE143979 1
Species: Homo sapiens
Database: Enrichr library RNAseq Automatic GEO Signatures Human
Study: GSE143979
Set type: genes differentially expressed between conditions of a GEO RNA-seq study

Up-regulated or higher (250):
ACTC1, ACTG1P3, ADAM23, ADARB2, ADGRD1, AHR, AKR7L, AMPH, ANGPTL7, APCDD1, ARHGEF28, ARSG, ATP8B2, BAX, BCL2L14, BEGAIN, BEX3, BICD1, BIN3, C14orf132, C19orf48P, C3orf52, C6orf132, CABP1, CACHD1,
CADM3, CALCRL, CAMK2N1, CAPN12, CAPN5, CARMIL1, CCDC152, CCDC157, CCL16, CD22, CD8A, CD99P1, CERS6, CFH, CGNL1, CHEK1, CHFR, CLDN11, CLSTN2, CNIH3, CNTD1, CNTNAP3, COL21A1, COL22A1, COL25A1,
COL9A1, COX6A1, CPXM2, CRLF1, CSGALNACT1, CTSG, DAP, DAPK1, DERL3, DLGAP3, DNAH7, DOCK3, DPP4, DTX4, EMP3, EPHA3, ERGIC3, ERMARD, ERP29, EVC2, EXOC3L4, EXPH5, EYA1, F5, FAAP24,
FADS1, FAM120C, FAM171B, FAT3, FBXL16, FBXO36, FCF1P7, FEZ1, FLYWCH1P1, FMOD, FNDC4, FUCA1, GAD2, GBA1LP, GBP6, GDF11, GFRA2, GLI2, GNB1L, GNB5, GORAB, GPR68, GPRC5A, H2BC8, H2BP1,
HDC, HERC2P4, HERC5, HES6, HOXA13, HOXB13, HPGD, HR, IDO2, IFT122, IFT52, IQCN, ITPRIPL2, KCNV2, KIAA0753, KIAA1549, KIAA1755, KIF3B, KIF9, KRT86, LDAH, LPAR1, LRP8, LRRC36, MACC1,
MAP6, MAPK4, MBOAT2, MED8, MELTF, MFAP2, MICAL2, MILR1, MKRN3, MLPH, MMP2, MPZL1, MSX1, MUC1, NBR2, NCF1C, NCKAP5, NDST3, NEFM, NEK3, NEU4, NGEF, NPC2, NTM, ONECUT1,
OTUD7A, PABIR2, PAX3, PAX9, PCDHB13, PCDHB19P, PCLO, PCNX2, PCSK5, PGBD1, PGF, PHB1P19, PHLDA1, PID1, PIEZO2, PIPOX, PLA2G2D, PMP22, PODN, POU2F2, PPP2R2B, PRKD1, PTGIS, PTPN6, PTPRE,
RABL2A, RAI14, RAP2B, RFX2, RIPK3, RP11-15H20.8, RP11-163E9.2, RP11-468E2.1, RP11-551L14.4, RP11-57K17.1, RP11-693N9.2, RP13-104F24.1, RP5-1063M23.3, RPGRIP1L, S100A6, SAMD3, SCAMP5, SCT, SELP, SEZ6, SH3BP2, SHROOM2, SKIDA1, SKOR1, SLC18A2,
SLC25A35, SLC49A3, SLC4A3, SLIT3, SNTB2, SSR4, STARD13, STK32B, STMN3, STMND1, STYXL1, SUSD5, SYT15, TBC1D10C, TCEAL3, TECTA, TFCP2L1, TGFBR3, TMEM178B, TNNT2, TPSAB1, TPSB2, TRAPPC10, TRPM3, TSPAN11,
TSSK4, TTC6, TUB, TUBB6, TUBBP10, TXNDC17, TYW1B, UNC5CL, VIT, VSIG1, VWCE, XG, XKR5, XKR9, XPO6, ZDHHC23, ZNF124, ZNF329, ZNF365, ZNF385D, ZNF418, ZNF583, ZNF613, ZNF841, ZNF850

Down-regulated or lower (250):
PAIP1 MRPL30 MRPL33 BNC2 DCPH1 ALDOA DDAH1 LENG1 NANOS1 PXMP2 MRPL15 PTCD3 MARCHF5 TSPYL5 GTF3C6 SPRYD7 ANKRD46 HJV VWA8 POPDC1 DNPH1 LGR5 COQ3 PEX12 NDUFB11
THAP2 HIGD2A MRPL37 RP11-500M8.7 TMED5 POP7 CD36 PGM1 PGRMC2 FASTKD5 RBM18 TMEM143 UQCRFS1P1 C12orf75 HOXC6 LRPPRC TFB1M KIAA0408 ERI2 HSPD1 NDUFA7 THAP1 GTF2H5 HSDL2 KIFBP
MCAT SYPL1 NKAIN1 SERBP1P6 UNG METAP1D RAD21 TDP2 SDHD LNP1 RPS6KA3 PEX7 MICOS10 UBE2B RGS5 CTD-2265D6.2 SLC25A23 PMF1 KRT10-AS1 FXN DORIP1 SIM2 DNAJC28 VAPA ETFDH
SERTAD1 TRIB1 RBM22P1 FEZ2 SVIP PPTC7 UBE2L3 MRPL46 PA2G4P3 TBCE FAHD1 FBP2 HSD17B4 EPRS1 CIMIP2B PEX11A NDUFB5 METTL21C DPM1 FDFT1 TECRL MSMP GS1-115G20.2 PTGES3 UQCRFS1
MRPL51 THAP10 CHCHD1 NDUFAB1 IDI2 PMF1-BGLAP PDE4D SLC25A38 CLDN9 ASB4 TRMT1L TMLHE RHEB AURKAIP1 CLYBL NT5C3A VPS8 PAIP2B JMJD6 SNAI3 TOMM70 HOXB2 FRMPD1 MRPS6 RPP25L
TBX3 ZCCHC2 CISD1 ISOC2 SDHC GAL3ST1 MRPL50 SLN NMRK1 SIM1 THAP9 BATF2 CYCS VGLL2 PHYHD1 ZYG11B PDIK1L NAA80 EIF1B PARS2 GLO1 TATDN3 IDI1 PHF10 FASTKD1
MRPL34 FAM53C CMBL ATPAF1 FMO2 PNRC1 BDNF SH3RF2 PDK4 HADHB ABRA STXBP6 OXSM PPP3R1 CFAP126 UBE2G1 RHOD HOXA4 HOXA9 OCEL1 TIMM21 RNF5 LINGO4 SOX17 DLD
MMAA ASB14 GNG5 G0S2 AK6 RTN4RL1 EMC6 LYRM7 PRRG1 DIRAS1 MALSU1 CCDC117 NIPSNAP3B FBXL22 ASB11 TMT1A TMEM245 PRSS56 RNF128 CA2 RP11-529K1.3 PPID PPP2R2A DBNDD1 TXNIP
TSPAN8 COBL IMPA2 NADK2 N4BP3 DNAJC27 TARS3 GNG7 MAOB FAM217B RAD23A UBR3 PPARGC1A MRPL11 HOXA10 HCCS ABHD10 TRMT10C OSGIN1 MRPS30 APOOL PHYH HSDL1 PRKAA2 RP11-831H9.11
EIF3J HSF4 HOXC9 GTPBP8 USP28 MCL1 BNIP3 BANF1 COA3 OPLAH TMEM47 RRM1 ZNF680 MTCO1P12 IARS2 PPP1R1A ACTL10 MOB3C TSFM ELOA MYLK2 CTC-487M23.8 RORC HIBADH CIMAP1D
